BRD-K58288048_-666_A375_6.0_h_10.0_um
Homo sapiens, Harmonizome dataset LINCS L1000 CMAP Signatures of Differentially Expressed Genes for Small Molecules

Set type: small molecule perturbation
Association: gene-small molecule associations by differential expression of gene following small molecule perturbation
Measurement: gene expression by L1000 assay

Increased expression (45):
ALOX5AP, BTG1, CA2, CALR, CEMIP, CHAC1, CHI3L1, CLC, CPA3, CPS1, CXCL1, CXCL8, DDIT4, DDX17, DSP, FADS1, GSN, H1-0, HERPUD1, HMOX1, HSPA5, IER3, IL1B, KRT18, MAP7,
MCAM, MINDY1, RHOB, S100A4, S100P, SCGB1D2, SCGB2A2, SDC4, SERPINA3, SFN, SOX9, TCTA, TM4SF1, TPD52L1, TUBB2A, TUBB2B, VTCN1, WFDC1, WIF1, XBP1

Decreased expression (18):
1060P11.3, BLCAP, CAST, CDC20, CELF2, COL5A2, CTPS1, GAS1, MAPKAPK5, NOP2, PEG10, PEG3, RARRES1, RRS1, SFRP1, SPR, TCF4, TMPRSS3
